LJP009 HEPG2 24H-ALW-II-38-3-0.37
Homo sapiens, Enrichr library LINCS L1000 Chem Pert

Set type: genes differentially expressed after treatment with a drug or compound
Resource: https://clue.io/

Up-regulated or higher (40):
ADGRE5, COQ8A, LCN2, UCP2, SORD, DUSP5, CD9, ANXA3, IGFBP4, CXCL8, SOX4, PROM1, G0S2, BCL2A1, KLF6, PODXL, STEAP1, TNFRSF21, GRB10, MMP3, KRT19, BIN1, KRT7, MICAL2, SF1,
DUSP6, ICAM2, TNFRSF11B, ISOC1, TSPO, GATA3, RAMP1, TCIM, RHOF, COL4A5, GULP1, AKAP12, POSTN, BAG2, TFF1

Down-regulated or lower (44):
- AKR1B10 (aldo-keto reductase family 1 member B10)
- BEX1 (brain expressed X-linked 1)
- C4BPA (complement component 4 binding protein alpha)
- C5 (complement C5)
- CADM1 (cell adhesion molecule 1)
- CEBPA (CCAAT enhancer binding protein alpha)
- CFI (complement factor I)
- CLCA2 (chloride channel accessory 2)
- CPE (carboxypeptidase E)
- DCN (decorin)
- DENND1B (DENN domain containing 1B)
- ENAH (ENAH actin regulator)
- ENPP2 (ectonucleotide pyrophosphatase/phosphodiesterase 2)
- EPB41L4B (erythrocyte membrane protein band 4.1 like 4B)
- FABP1 (fatty acid binding protein 1)
- FGG (fibrinogen gamma chain)
- GSTA1 (glutathione S-transferase alpha 1)
- GUSBP11 (GUSB pseudogene 11)
- ID2 (inhibitor of DNA binding 2)
- IGFBP7 (insulin like growth factor binding protein 7)
- IGHD (immunoglobulin heavy constant delta)
- IGKC (immunoglobulin kappa constant)
- JCHAIN (joining chain of multimeric IgA and IgM)
- KMO (kynurenine 3-monooxygenase)
- KRT14 (keratin 14)
- MATN2 (matrilin 2)
- NDNF (neuron derived neurotrophic factor)
- NDRG1 (N-myc downstream regulated 1)
- NEFL (neurofilament light chain)
- NKX3-1 (NK3 homeobox 1)
- NVL (nuclear VCP like)
- OPN3 (opsin 3)
- PPL (periplakin)
- SCD (stearoyl-CoA desaturase)
- SFTPB (surfactant protein B)
- SFTPC (surfactant protein C)
- SLC27A2 (solute carrier family 27 member 2)
- SLPI (secretory leukocyte peptidase inhibitor)
- SORL1 (sortilin related receptor 1)
- SPARC (secreted protein acidic and cysteine rich)
- STAP1 (signal transducing adaptor family member 1)
- STAR (steroidogenic acute regulatory protein)
- TLE4 (TLE family member 4, transcriptional corepressor)
- TM9SF3 (transmembrane 9 superfamily member 3)
